# Alk KD mouse GSE53388 sample 2315

Organism: Mus musculus
Source: Enrichr library Gene Perturbations from GEO
Set type: genes differentially expressed after knockdown, knockout, mutation or overexpression of the named gene
Resource: http://www.ncbi.nlm.nih.gov/geo/

Up-regulated or higher (120):
1110059G02Rik 1700003G18Rik 1700040G22Rik 1700049E17Rik2 1700091H14Rik 2900017F05Rik 2900027M19Rik 2900092D14Rik 3000002C10Rik 3100003M19Rik 3110005L24Rik 3110009F21Rik 4921532D01Rik 4930573O21Rik 4933438K21Rik 5330439K02Rik 5730403I07Rik 6030407O03Rik 9130413E14Rik 9430047L24Rik A630023P12Rik Abi1 Adam19 Anxa3 Arrdc3
AW549877 BC001981 Blk Bmp15 C77815 C78024 C78891 C79743 C80171 Casp8ap2 Cat Cd38 Cideb Cmtm6 Ctla2b D3Ertd246e D630038D15Rik D8Ertd28e D8Ertd620e Dad1 Dpy19l4 E330037M01Rik Egfem1 Eif3m F2r
Fam76b Fbxo11 Fubp3 Glrx Gm10482 Gm13238 Gm15085 Gm16405 Gm4632 Gm5547 GM7844 Gm8267 Gnai3 H2-Ob Hnrnpa0 Hnrnph1 Hoxc8 Ifi205 Klra5 Lbr LOC100503966 LOC102633825 LOC552906 Lsm14b Ly75
Map3k1 Mat2a Mreg Mxra7 Ntan1 Nudt10 Osbpl8 P2rx7 Pdk4 Pou2af1 Pou3f2 Ppp1cb Prr13 Psg28 Pxdc1 Rai2 Rhoj Rpl7-ps8 S100a8 Scart1 Selenop Septin7 Siah1b Siral2 Slc14a1
Slc15a1 Slc25a40 Slc35e2 Smad7 Smco2 Srrm4os Taf9b Themis2 Tmem126a Trav12d-3 Trgv3 Tsga13 Tspan32 Uqcrb Vbp1 Ywhaz Zfp280c Zfp518a Zfp97 Zim3

Down-regulated or lower (479):
0610038B21Rik, 1110020A21Rik, 1500002I01Rik, 1700012D01Rik, 1700022A21Rik, 1700066D14Rik, 2010003K10Rik, 2010300F17Rik, 2210011K15Rik, 2310029O18Rik, 2310043M15Rik, 2610024D14Rik, 2610028D06Rik, 2810040C05Rik, 2810427A07Rik, 2900022M07Rik, 2900046D03Rik, 3110035G12Rik, 3830408C21Rik, 4833413G10Rik, 4930405G09Rik, 4930466K18Rik, 4930478L05Rik, 4930506C21Rik, 4930517J16Rik,
4930519N06Rik, 4930532J02Rik, 4930555F03Rik, 4930579F01Rik, 4930581F22Rik, 4931413K12Rik, 4931429L15Rik, 4932442E05Rik, 4933402E15Rik, 4933411D12Rik, 4933440N22Rik, 5031439G07Rik, 5330411O13Rik, 5430427G11Rik, 5730406G12Rik, 5730453C05Rik, 5830445D09Rik, 5830462O15Rik, 5830485P09Rik, 6030422H21Rik, 6030427F01Rik, 6720454L07Rik, 8030448K23Rik, 9030417H13Rik, 9030601B04Rik,
9130221J17Rik, 9330112F22Rik, 9430013L14Rik, 9430069I07Rik, 9430083A17Rik, 9430087J23Rik, 9530004M16Rik, 9530006C21Rik, 9630019E01Rik, A130006I12Rik, A230061C15Rik, A230071A22Rik, A630035D09Rik, A830080L01Rik, A930007D18Rik, AA408650, Acap3, Acp3, Adam8, Ahsp, AI449595, AI450241, Aknaos, Amacr, Angptl7,
Ankle1, Ankrd61, Aph1c, Apol9b, Arhgdig, Arhgef39, Arhgef4, Asns, Atf7ip, Atp23, Atp2a1, AU015603, AW049021, AW493563, Aym1, B230303O12Rik, B3GNT1, B430007K19RIK, BC005685, BC065397, BC068281, Bcam, Blvrb, Brip1, C030009O12Rik,
C230076A16Rik, C430042M11Rik, C76554, C76628, C76662, C77691, C77949, C78115, C78282, C78505, C79256, C80068, C80120, C80425, C85319, C920008N22Rik, Caprin2, Ccdc121, Ccdc171, Ccdc51, Ccna2, Ccnb2, Ccno, Ccrl2, Cd83,
Cdc25c, Cdc42ep4, Cdc6, Cdca7, Cdkn1a, Cdkn3, Cemip2, Cenpe, Cenph, Cenpi, Cenpp, Cenps, Cep78, Ces2g, Ch25h, Ckap2l, Cklf, Clec4a2, Clhc1, Coprs, Cpne2, Cpvl, Crtap, Crybg2, Csf2ra,
Csrp2, Cxcl10, Cylc2, Cyp2c68, Cyp2r1, Cyp4v3, Cysltr2, D030041H20RIK, D10Wsu159e, D13Ertd666e, D15Ertd509e, D15Ertd55e, D15Wsu126e, D17H6S56E-5, D1Ertd75e, D230019N24Rik, D230038C21, D2Ertd127e, D3Wsu167e, D530017H19Rik, D5Wsu148e, D630030B22Rik, D6Ertd234e, D7Ertd558e, D8Ertd124e,
D8Ertd51e, D8Ertd54e, D8Ertd56e, D930050J11, D9Wsu90e, Dag1, Dcpp3, Dep1, Dhrsx, Dkkl1, Dmac2l, Dmrt1, Dnaaf19, Dpm3, Dxz4, Dync2h1, Edaradd, Ehbp1, Lbp, Enkd1, Ermap, Esm1, Espl1, Esyt3, Fam110a,
Fancm, Fgd1, Fgf20, Fhit, Fmnl2, Fnip2, Fsd2, Gad1os, Gan, Glrp1, GM10003, Gm10762, Gm13889, Gm16489, Gm17249, Gm17767, GM19512, Gm19531, GM19888, Gm20555, Gm3579, Gm38457, Gm4876, Gm5129, Gm614,
Gm9648, Golga1, Grhl1, Gsta4, Gstm5, Gstz1, Gtf3c1, Gtpbp8, Gtse1, Gzma, Gzmb, Gzmc, Gzmk, H4c2, Havcr2, Hebp1, Hdc, Hmg20b, Hmmr, Homer1, Hpn, Hspa4l, Hspb1, Hyal2, Id1,
Ier3, Ifit1, Ifitm1, Ifitm3, Ifrd2, Igf1os, Igh-VJ558, Ighg1, Ighm, Igkv5-39, Igkv6-23, Igkv6-25, Igkv8-30, Iigp1, Il12rb2, IMAGE:619641, Impg1, Insyn2b, Ipo13, Jchain, Josd2, Kcnk7, Kif4, Klf1, Klhl8,
Klra8, Klrb1c, Klrc3, Klre1, Klrg2, Knl1, Kyat3, L2hgdh, Lamb3, Lats2, Lcn9, Lgals3, Lman2l, LOC100045796, LOC100047123, LOC100503057, LOC100505026, LOC433053, LOC497255, LOC548102, LOC552882, LOC74457, Lpin2, Lrrc20, Maged1,
Maml2, Mapk13, Marchf3, Mastl, Mbd5, Mcm10, Mcts2, Mdrl, Megf11, Mela, Melk, Meltf, Mest, Metrnl, Mgme1, Miox, Mir1949, Mitf, Mnd1, Morn3, Mov10, Mpi, Msantd5f10, Muc1, Mx2,
Ncapg, Ncaph, Nckipsd, Nfe2, Nkiras2, Nmur1, Npb, Nsun6, Nuak2, Nuf2, Oas1b, Oasl1, Omd, Oplah, P2ry14, Paqr9, Pars2, Pbk, Pcbd1, Pck2, Pctp, Pdcd1, Pdzk1, Perp, Pik3cb,
Pik3r3, Pilrb1, Pimreg, Plbd2, Plcg2, Plk1, Pmch, Pnma1, Pole2, Pomt1, Ppm1e, Ppp1r3b, Ppp2r3d, Prdm1, Prickle1, Proca1, Prr11, Prss16, Ptgr1, Ptprv, Pwwp2b, Pwwp4a, Pxmp2, Rasa4, Rbm12b1,
Rbm20, Rbm3os, Rbmxl2, Rdh5, Reep2, Retn, Rhd, Rhox4e, Ribc1, Rita1, Rnaset2a, Rnf216, Rpl39l, Rsad2, Scg3, Serpine2, Sertad3, Setmar, Sfrp2, Sgo1, Sh2d4b, Shank2, Shcbp1, Shisa2, Siglech,
Slc18a2, Slc25a2, Slc31a2, Slc35d3, Slc48a1, Slc5a3, Slc5a6, Slc7a3, Slfn4, Sox15, Spag1, Spata33, Spc24, Spmip4, Sprr2a1, Spry4, Srp54b, St6galnac3, Stx19, Styk1, Swap70, Syne3, Tbc1d22bos, Tbc1d8, Tbxas1,
Tdp1, Tdrkh, Tex52, Tfec, Tgfb1i1, Tiaf2, Tlcd1, Tlr6, Tmem117, Tmem163, Tmem170, Tmem218, Tmem74b, Tmem86a, Tmod4, Tmprss5, Tnf, Tnfsf14, Tnfsf9, Tnn, Tnnt3, Traf4, Trip13, Trnp1, Trub1,
Tsc2, Tspoap1, Tsx, Ttk, Ttc36, Tyrobp, Uaca, Ube2c, Ube2d-ps, Ube2o, Unc5a, Vegfa, Vegfb, Vmn2r26, Wee1, Wnt3a, Xlr3b, Rad51, Xrcc3, Xylt2, Zbtb32, Zdhhc23, Zfp169, Zfp407, Zfp446,
Zfp599, Zfp626, Zfp90, Zfp955b

Study: GSE53388
